Organism: Homo sapiens
Source: Enrichr library RummaGEO DrugPerturbations 2025
Set type: genes differentially expressed after treatment with a drug or compound
Resource: https://rummageo.com/

Up-regulated or higher (180):
RNF19A, FA2H, HBP1, ACTA2, AGBL3, DDAH2, GCLC, ASZ1, LANCL1, NCOA7, CARMIL2, METTL3, NEK11, NANOS3, RDX, PCOLCE, STXBP5L, SLTM, FGF13, LUZP2, STK4, BARD1, EFNB3, TJP3, FBXO2,
ISM2, HNF4G, EXPH5, ZNF208, HSPA1L, SALL2, ABCG2, LRP12, VPS54, BID, DIO3, BMF, MYB, DAPK2, DHRS13, MPC1, FXYD5, CSMD1, EGF, ZNF676, NFAT5, ZNF217, PRR36, MYL9, KCNG1,
ZNF703, NOVA1, PRKD1, VPS52, SLC16A13, PTPRK, TMEM168, ARHGEF40, PHF12, MFAP3, TLL1, INSIG2, FZD7, GRB10, BEX2, CACHD1, RELCH, MYCBP2, CXXC5, EPB41L4A, ADD2, ARHGEF3, LASP1, LEF1, ACTG2,
TMEM144, CLCN5, BNIP3L, MED12L, FST, NOTCH3, STK32A, SOS2, RIMS1, HSPB1, DCTN5, CDK8, MAN1A1, PGAP1, PCED1B, MMAB, ZNF680, SPECC1, CNNM2, STBD1, ARX, DNAH10, KCNQ1, SVIL, EHBP1L1,
EML6, ZBTB18, LRRC10B, USP53, TLCD4, PGRMC2, WLS, CAMK1D, SSBP2, FZD9, LRRN1, LRP10, GLI3, ZBTB43, IL1RN, TMEM38B, ABTB2, STARD4, RALGPS1, ZFHX2, GLIS2, GASK1B, BMERB1, RBL2, TNFRSF11B,
SALL4, FLT3, RPGRIP1L, CYP1A1, CHORDC1, MSRB3, PIGU, PPP2R2A, SLC38A6, MACIR, CTC1, ATP2B1, ZNF827, LYPD6B, PLAAT3, KSR2, NIPAL1, SLC35F3, AMIGO2, STAC, GMPR, FGF12, KDM6A, CEP126, KCNJ11,
TULP4, CAMK2N1, BSDC1, LTBP3, PACSIN1, RBMS3, C17orf107, SPRING1, MATN2, PLA2G2F, CNTN5, MAPK11, TM7SF2, PRSS16, PKIB, RNF34, TSHZ3, FAM131C, RNFT2, SESN3, HOXC13, MYL7, CYP26B1, CYB5R5, ANKRD16,
PKMYT1, NIPSNAP3A, SAMD15, CD4, SORBS1

Down-regulated or lower (263):
AANAT, ABCC4, ABHD3, ACADL, ACSL3, ADAM28, ADAM7, ADAMTS1, ADARB1, ADGRL4, ADH1C, ADPGK, ADPRM, ADRB2, AFF3, AKAP7, ALDH1A3, ALPK2, ALPK3, ANKH, APIP, AQP4, ARHGEF26, ARSG, ASB11,
ATAD2, BBS4, BCHE, BHLHE40, BICD2, BMPR1B, BTAF1, C1orf116, C1orf21, C9orf152, C9orf72, CACNG4, CAPN2, CCDC141, CDC42EP3, CDC42SE1, CEP120, CHRNA2, CLDN14, CLEC7A, CNKSR2, COL4A5, COL4A6, CPA5, CPEB3,
CPOX, CREB3L4, CROT, CT55, CTXN3, CUX2, CXCL13, CYTH1, DBI, DDX3Y, DEFB132, DGKK, DHCR24, DMAP1, DNAH5, DNALI1, DOCK8, DUSP2, DUSP4, EEF2K, EFCAB12, EGFR, EHF, ELL2, ELOVL5,
ELOVL7, EML1, EPN3, ERVMER34-1, EXTL2, F2RL1, FAM111B, FAM174B, FAM3B, FGF18, FHDC1, FKBP5, FLNB, FSBP, FYRD1, FZD8, GADD45A, GHRHR, GLMP, GLO1, GNB4, GNMT, GPC6, GPD1L, GREB1,
GRIN3A, GSTA1, HAO1, HAO2, HES6, HLF, HMGCR, HMGXB3, HOMER2, HPGD, HRNR, IFT57, IGF1R, IL1RAPL1, IL6R, ITPK1, KANSL1L, KAT2B, KAZALD1, KCND2, KCNMA1, KDM2B, KLF5, KLHL29, KLK2,
KLKB1, KRT6C, LIN7B, LMLN, LRRFIP2, LSM6, LTN1, MAF, MAFB, MALT1, MAML2, MAP7D2, MBOAT2, MESP1, METAP2, MIB1, MICAL2, MMP1, MOGAT2, MYO1B, NDRG1, NKX3-1, NOX5, NPDC1, NR3C2,
NTNG2, NVL, OR4N2, OR5B12, OR5B2, ORC5, OTUD6B, OTULIN, OTULINL, PCNX2, PDIA5, PEX10, PGLYRP2, PGM2, PHLDB2, PITPNM2, PKP1, PLA2G4F, PLA2G5, PLPP6, PMEPA1, PNLIP, POTEF, POTEG, POTEH,
PPFIBP2, PPP1R12B, PPP1R13B, PPP3R2, PRAG1, PTGR1, PTPRM, RAB27A, RAB3B, RAD54B, RARB, RCAN1, REXO5, RGS4, RPS6KA2, RYK, SEC14L2, SEMG1, SERTAD4, SH3TC2, SKI, SLC15A2, SLC16A6, SLC19A2, SLC25A30,
SLC25A37, SLC26A3, SLC37A4, SLC38A4, SLC45A3, SLC7A8, SMAD9, SMIM10L2B, SMPD4, SNAI2, SNAP23, SOCS2, SORD, SPATA13, SPDEF, SPOCK1, ST3GAL6, ST6GALNAC1, STEAP4, STK39, TAOK3, TBC1D1, TBC1D4, TBX15, TCP11,
TDRD1, TENM1, TIFA, TM4SF1, TM4SF18, TMED5, TMEFF2, TMEM100, TMEM164, TMEM167A, TMPRSS2, TNFAIP8, TNNI1, TNS3, TOX4, TRIM3, TRIM36, TRMT6, TRPM8, TSKU, TUBA3D, TUBA3E, TUT7, TXNDC12, UAP1,
UBE2D1, UGT2B28, UTRN, VIPR1, VMP1, WDFY2, WWP1, ZBTB10, ZBTB16, ZMIZ1, ZMYND8, ZNF367, ZPLD1

Gene set: GSE161302,GSE161304 1 V 0 ENZALUTAMIDE HUMAN
Study: GSE161302, GSE161304
